Organism: Homo sapiens
Source: ChEA3 benchmark signatures
Content: genes that go down after a single transcription factor is knocked out, knocked down or overexpressed (GEO study)

Genes (164):
ABLIM1, ANOS1, ANXA1, ANXA2, ARFGAP2, ARPP19, ATF3, BARD1, BEX3, BRD2, BRD3, BRD8, CCNG1, CD99, CDH2, CDK1, CDK5RAP3, CDKN1A, CFL1, CHMP2A, COL4A1, COX7A2, CSRP2, CTBP2, CUTA,
DDB2, DDR1, DDX17, DDX39B, DEK, DNPH1, DSP, DUSP1, EEF1A1, EFNB2, EIF3F, EIF4A2, EPB41L2, FADS1, GABARAP, GAS6, GMNN, GPS1, GSTP1, H2AC18, H2BC12, H2BC12L, H3P6, HECA, HEY1,
HLA-A, HLA-B, HLA-C, HMGN2, HSPA1B, ID4, IRS2, ITGAV, JUND, LUC7L3, MAFB, MAT2B, MEA1, MID1, MMD, MTCH1, NACA, NDUFA3, NHLH2, NONO, NOP53, NPC2, NUCKS1, OFD1, OPHN1,
PACSIN2, PAX6, PBX2, PCBP2, PEA15, PI4KAP2, PLS3, PMAIP1, POLD1, PRPS2, PTOV1, PTPRK, RACK1, RBPJ, RELA, RHOB, RHOD, RPL10A, RPL11, RPL13A, RPL17, RPL18, RPL21, RPL22, RPL23A,
RPL27A, RPL28, RPL34, RPL37, RPL37A, RPL38, RPL39, RPL4, RPL41, RPL7, RPLP1, RPLP2, RPS10, RPS11, RPS12, RPS13, RPS15A, RPS17, RPS18, RPS19, RPS21, RPS23, RPS24, RPS27, RPS27A,
RPS28, RPS3, RPS3A, RPS4X, RPS5, RPS8, RPS9, SAT1, SELENOP, SEPTIN2, SMARCE1, SOX3, SRSF6, STK24, TIMP1, TMEM258, TMSB10, TMSB15A, TOMM7, TPP1, TPT1, TRIM28, TSEN34, TSG101, TUBA1A,
TXNIP, TYMS, UBB, UBE2C, UCHL1, USP11, USP9X, VCL, VIM, XIST, YWHAE, ZFAND5, ZNF544, ZNF580

Experiment: RELA KD HUMAN GSE1676 CREEDSID GENE 1787 DOWN
